Organism: Homo sapiens
Source: Enrichr library RNAseq Automatic GEO Signatures Human
Set type: genes differentially expressed between conditions of a GEO RNA-seq study

Up-regulated or higher (250):
AARS1, ABL2, ACVR1, ADAMTS1, ADGRE5, AMOTL2, ARAF, ARCN1, ARHGAP19, ARHGEF2, ARPC4, ATF3, ATF4, ATOSB, B4GALT1, BRIX1, BTG3, CASP1, CASP4, CASP7, CAV1, CCN1, CCN2, CCN3, CCNL1,
CD300C, CDR2, CEBPB, CEBPZ, CITED2, CLTB, CNST, COL11A1, COL12A1, CRADD, CREB5, CRIM1, CRLF3, CSNK1E, CSRNP1, CTC-432M15.3, DCLRE1A, DCP1A, DDIT3, DDX18, DDX21, DDX47, DEK, DEPDC7, DGKG,
DHFR2, DHX30, DHX37, DLC1, DLX2, DNAJB4, DNTTIP2, DUSP5, EAF1, EBI3, EDC3, EIF2S1, ELL, ELL2, ELOA, EPRS1, EVI2A, EXT1, FEZ2, FJX1, FLCN, FOSL1, FOXK2, FXR2, FZD6,
GABPB1, GARS1, GASK1B, GNAI2, GNG11, GNL3, GPATCH11, GPCPD1, GPR107, H2AC6, H2BC11, H2BC12, H2BC12L, H2BC6, H4C9, HDAC9, HMGCS1, HMOX1, IFRD1, IGF2BP3, IL13RA2, IL17RE, INO80, IPO4, ITGA5,
JADE1, JPT1, JUN, KCTD10, KDM6B, KHSRP, KIAA1671, KIF5B, KLF10, KLF2, KLF5, KLHL26, KPNA1, LCP1, LEPROT, LIMA1, LMAN2L, LRP12, LRRFIP2, LSM12, MAFK, MAGEA2B, MAMLD1, MAP2K1, MAP2K3,
MAP3K14, MAP3K7CL, MAP7D1, MAPK8, MAPRE1, MARCHF4, MBNL1, MCAT, MCTP1, MED20, MED8, MIDN, MLX, MMP8, MOGS, MORF4L1, MTHFD2, MTX3, MYOF, NAV3, NCKAP1L, NCOA3, NDEL1, NECAP1, NLRP3,
NOL11, NOLC1, NOP9, NR2F1, NR4A2, NSF, NT5E, NUDCD1, NUP58, OGFOD1, OXSR1, P2RY1, PAG1, PCDHGA2, PFN2, PLD6, POLR1B, PPP1R15A, PPP2CB, PRPF38A, PSMC1, PTBP2, PTPRR, RAF1, RAP1B,
RAP2C, RB1, RBMS2, RCC2, RCHY1, RELN, RIN2, RIOK2, RND3, RPF1, RPIA, RPSAP52, RRAS2, RRP12, RRP1B, RSL24D1, RUBCN, RWDD2B, SEMA3A, SEPTIN7, SERP1, SERPINE1, SF3B3, SH2D5, SH3GL1,
SKI, SLC25A22, SPATA2, SPRYD3, SRF, SRFBP1, STC2, STX3, STYXL2, SUZ12, SYBU, SYNGR2, TAF7, TAF9, TAX1BP3, TBPL1, TFE3, TFPI, TMEM106A, TMEM41A, TNFAIP1, TNFRSF12A, TNRC6A, TPM1, TPRG1L,
TRAM2, TRIM16, TSC22D2, TTC1, TTC13, TUBB2BP1, TXLNG, UAP1, UCHL3, UGT2B7, UNKL, USP1, USP10, USP36, USP38, VASP, VCF1, VEGFA, VEGFC, VPS36, WWTR1, ZBED4, ZFTA, ZNF561, ZNF562

Down-regulated or lower (250):
IL13RA1, IL16, MICAL1, MEX3C, CFAP61, STK39, PRR5-ARHGAP8, ADGRB2, SLC22A17, MDGA1, GAPDHS, MYORG, FIBCD1, EEA1, MATN3, EGR2, COL9A3, PLA2G6, SLC25A4, CEACAM1, ATP1A3, SNTA1, FHL1, FGFBP2, MYOM2,
GFPT2, WWC3, ZDHHC22, PLEKHG5, TNFRSF25, STAC, COL6A1, TRPM8, LTBP3, TMEM255A, FIBP, NINJ1, PHLDA3, C1QL1, HLA-C, SIPA1L2, PYROXD2, ABHD6, OSBPL5, ITIH6, RPS6KA2, SCUBE2, RNF11, AASDHPPT, TMEM163,
PDLIM4, STAT3, CHST1, SLC66A2, PTGES, PLCB4, NRTN, VGF, MTPN, COL11A2, KLK4, KIAA1191, HADH, INTS3, SNX10, PINK1, SLC26A2, ABCA4, TMCO1, H4C12, DIPK1B, ANO4, FAM43A, AC136616.1, ARHGAP8,
CPNE5, MUC1, BEAN1, OSBPL1A, TMEM145, ELOVL5, SHROOM4, DCAF6, TXN, ASAP3, FNIP2, CYFIP2, NUP210, BAP1, SERPINA3, SDC3, MXRA7, CD82, SPECC1, GOLGA7B, SRRM3, SLC6A10P, AHNAK2, TWSG1, GYG2,
STON1-GTF2A1L, ALDH1A3, SV2A, MRS2, TRPV4, PLXNA2, SYN3, KIAA0040, CPVL, MFAP3L, TRPM4, LAMA5, PSEN2, PDZD4, CPXM1, LUM, PRSS12, HEY1, GOLM2, CTSD, PRKD3, B4GALNT3, APCDD1, COL6A2, FCER1G,
IGFBP5, SLC45A2, HPCAL4, TMEM54, ENPP2, CDH3, APLP1, SLC6A8, SPEG, TP53INP2, ABCB1, HLA-DRA, VMAC, FER1L6, NDRG2, ARMH4, KRT89P, SEMA6A, ST6GALNAC2, HTRA1, RIMS3, PPP1CC, NIN, SLC22A23, RASSF8,
EMILIN2, FAXC, STMN3, HLA-F, DIRAS1, TRPM1, MBNL3, LRRC8D, HCN2, DOK4, C2CD2, NAV2, TLE2, GHR, ZDHHC11B, TMEM18, SNED1, NPTXR, RAP1GAP, RAB6B, HSDL1, PIK3R3, C12orf57, SHISA4, NPAS1,
ID4, IL12RB2, BAIAP2L2, MAT1A, NOTUM, MBP, SYTL2, NLGN2, FBLN1, SLC25A13, LRP11, TMEM86A, ZNF365, PCSK6, ADAM23, ITGA7, NKAIN4, PLD2, LEF1, VWA1, HSF4, DNER, RP11-295K3.1, CAPS, LDB2,
NAGA, B4GALT5, ARHGEF40, PPARGC1A, AFAP1, CIT, ABLIM1, MIGA1, SERPINF1, CEMIP, ALCAM, TRABD2A, SLC39A1, DPYSL2, MAPRE2, HES1, COL9A2, ERC1, SUOX, COX6B2, TUBBP5, CD74, TUBB2B, RNASET2, SCN5A,
ZBTB33, ETV4, HLA-B, ASB2, TMCC3, KCNQ5, EMP1, ERGIC2, MAPK1, FNBP1L, LAPTM4A, ATP10A, TMED10, GNPTAB, GLDC, PODXL, PITPNC1, ATP11A, TMEM98, XYLT1, CRYAB, ECM1, NKD1, AXIN2, CTLA4

Set: Analysis Bap1-Depleted Uveal Melanoma GSE110193 1
Study: GSE110193
